Organism: Homo sapiens
Source: Harmonizome dataset Tahoe Therapeutics Tahoe 100M Perturbation Atlas
Set type: drug perturbation
Association: gene-drug perturbation associations by differential expression of gene following drug perturbation
Measurement: gene expression by RNA-seq

Increased expression (100):
- AKAP12 (A-kinase anchoring protein 12)
- MAP1B (microtubule associated protein 1B)
- RPS6 (ribosomal protein S6)
- GAPDH (glyceraldehyde-3-phosphate dehydrogenase)
- CDH10 (cadherin 10)
- NALF1 (NALCN channel auxiliary factor 1)
- PLAT (plasminogen activator, tissue type)
- CEMIP (cell migration inducing hyaluronidase 1)
- CD36 (CD36 molecule (CD36 blood group))
- SPTBN1 (spectrin beta, non-erythrocytic 1)
- EEF1A1 (eukaryotic translation elongation factor 1 alpha 1)
- ITPRID2 (ITPR interacting domain containing 2)
- HSP90AB1 (heat shock protein 90 alpha family class B member 1)
- MACF1 (microtubule actin crosslinking factor 1)
- NFAT5 (nuclear factor of activated T cells 5)
- TRIO (trio Rho guanine nucleotide exchange factor)
- PPFIBP1 (PPFIB scaffold protein 1)
- MAN1A1 (mannosidase alpha class 1A member 1)
- AKAP9 (A-kinase anchoring protein 9)
- ASPH (aspartate beta-hydroxylase)
- PDE10A (phosphodiesterase 10A)
- TPST1 (tyrosylprotein sulfotransferase 1)
- PCBP2 (poly(rC) binding protein 2)
- MEF2A (myocyte enhancer factor 2A)
- TCF7L2 (transcription factor 7 like 2)
- SLITRK6 (SLIT and NTRK like family member 6)
- EEF1G (eukaryotic translation elongation factor 1 gamma)
- TEAD1 (TEA domain transcription factor 1)
- PABPC1 (poly(A) binding protein cytoplasmic 1)
- FAM107B (family with sequence similarity 107 member B)
- BNIP3 (BCL2 interacting protein 3)
- PTPRK (protein tyrosine phosphatase receptor type K)
- TMTC2 (transmembrane O-mannosyltransferase targeting cadherins 2)
- PLPP1 (phospholipid phosphatase 1)
- YWHAZ (tyrosine 3-monooxygenase/tryptophan 5-monooxygenase activation protein zeta)
- SYT1 (synaptotagmin 1)
- GBE1 (1,4-alpha-glucan branching enzyme 1)
- SCN9A (sodium voltage-gated channel alpha subunit 9)
- PTPRE (protein tyrosine phosphatase receptor type E)
- ARHGAP9 (Rho GTPase activating protein 9)
- SDK1 (sidekick cell adhesion molecule 1)
- ANTXR1 (ANTXR cell adhesion molecule 1)
- NFE2L1 (NFE2 like bZIP transcription factor 1)
- VMP1 (vacuole membrane protein 1)
- LAMC1 (laminin subunit gamma 1)
- DST (dystonin)
- MYCN (MYCN proto-oncogene, bHLH transcription factor)
- RUNX1T1 (RUNX1 partner transcriptional co-repressor 1)
- PCBP3 (poly(rC) binding protein 3)
- RPL3 (ribosomal protein L3)
- LINGO2 (leucine rich repeat and Ig domain containing 2)
- TMF1 (TATA element modulatory factor 1)
- LPIN1 (lipin 1)
- VEGFA (vascular endothelial growth factor A)
- COL4A1 (collagen type IV alpha 1 chain)
- BCLAF1 (BCL2 associated transcription factor 1)
- ANO6 (anoctamin 6)
- ARHGAP24 (Rho GTPase activating protein 24)
- ADAMTS9 (ADAM metallopeptidase with thrombospondin type 1 motif 9)
- ERC1 (ELKS/RAB6-interacting/CAST family member 1)
- PCM1 (pericentriolar material 1)
- FNDC3B (fibronectin type III domain containing 3B)
- PTEN (phosphatase and tensin homolog)
- KLF7 (KLF transcription factor 7)
- PRSS12 (serine protease 12)
- NF1 (neurofibromin 1)
- PITPNC1 (phosphatidylinositol transfer protein cytoplasmic 1)
- HSPA8 (heat shock protein family A (Hsp70) member 8)
- NFKB1 (nuclear factor kappa B subunit 1)
- NPM1 (nucleophosmin 1)
- PLCB1 (phospholipase C beta 1)
- FAM13A (family with sequence similarity 13 member A)
- MYH9 (myosin heavy chain 9)
- UBR5 (ubiquitin protein ligase E3 component n-recognin 5)
- MBNL2 (muscleblind like splicing regulator 2)
- GAB2 (GRB2 associated binding protein 2)
- B2M (beta-2-microglobulin)
- HNRNPU (heterogeneous nuclear ribonucleoprotein U)
- HMBOX1 (homeobox containing 1)
- CLCN3 (Cl-/H+ antiporter 3)
- RPS2 (ribosomal protein S2)
- DNMBP (dynamin binding protein)
- KMT2E (lysine methyltransferase 2E (inactive))
- BOD1L1 (biorientation of chromosomes in cell division 1 like 1)
- SRRM2 (serine/arginine repetitive matrix 2)
- EGLN1 (egl-9 family hypoxia inducible factor 1)
- TNFRSF19 (TNF receptor superfamily member 19)
- GLI3 (GLI family zinc finger 3)
- RTN4 (reticulon 4)
- PLOD2 (procollagen-lysine,2-oxoglutarate 5-dioxygenase 2)
- PKM (pyruvate kinase M1/2)
- KTN1 (kinectin 1)
- EIF2AK2 (eukaryotic translation initiation factor 2 alpha kinase 2)
- EPRS1 (glutamyl-prolyl-tRNA synthetase 1)
- GNG2 (G protein subunit gamma 2)
- ROCK2 (Rho associated coiled-coil containing protein kinase 2)
- SLC2A3 (solute carrier family 2 member 3)
- SOS1 (SOS Ras/Rac guanine nucleotide exchange factor 1)
- ADARB1 (adenosine deaminase RNA specific B1)
- TPM3 (tropomyosin 3)

Decreased expression (100):
- IGF2 (insulin like growth factor 2)
- FMN1 (formin 1)
- VCL (vinculin)
- EXT1 (exostosin glycosyltransferase 1)
- PTMA (prothymosin alpha)
- HSPA5 (heat shock protein family A (Hsp70) member 5)
- DDX1 (DEAD-box helicase 1)
- ACTG1 (actin gamma 1)
- DNAH14 (dynein axonemal heavy chain 14)
- RPS24 (ribosomal protein S24)
- HSP90B1 (heat shock protein 90 beta family member 1)
- RPL35A (ribosomal protein L35a)
- TPT1 (tumor protein, translationally-controlled 1)
- RBMS3 (RNA binding motif single stranded interacting protein 3)
- ZSWIM6 (zinc finger SWIM-type containing 6)
- MSI2 (musashi RNA binding protein 2)
- VIM (vimentin)
- NRG1 (neuregulin 1)
- TPM1 (tropomyosin 1)
- NREP (neuronal regeneration related protein)
- NUFIP2 (nuclear FMR1 interacting protein 2)
- ROBO2 (roundabout guidance receptor 2)
- BMPR2 (bone morphogenetic protein receptor type 2)
- PCNX4 (pecanex 4)
- HSP90AA1 (heat shock protein 90 alpha family class A member 1)
- CUX1 (cut like homeobox 1)
- CADM2 (cell adhesion molecule 2)
- ZNF124 (zinc finger protein 124)
- LSAMP (limbic system associated membrane protein)
- MED13 (mediator complex subunit 13)
- HIP1 (huntingtin interacting protein 1)
- RAB7A (RAB7A, member RAS oncogene family)
- IL1RAPL1 (interleukin 1 receptor accessory protein like 1)
- FKBP10 (FKBP prolyl isomerase 10)
- CPED1 (cadherin like and PC-esterase domain containing 1)
- SLC39A11 (solute carrier family 39 member 11)
- SMARCC1 (SWI/SNF related BAF chromatin remodeling complex subunit C1)
- NAP1L1 (nucleosome assembly protein 1 like 1)
- SCLT1 (sodium channel and clathrin linker 1)
- RPS6KC1 (ribosomal protein S6 kinase C1)
- PCDH9 (protocadherin 9)
- MDM2 (MDM2 proto-oncogene)
- INTS6 (integrator complex subunit 6)
- CCND1 (cyclin D1)
- GREM2 (gremlin 2, DAN family BMP antagonist)
- B3GALT1 (beta-1,3-galactosyltransferase 1)
- FHIT (fragile histidine triad diadenosine triphosphatase)
- TIMP3 (TIMP metallopeptidase inhibitor 3)
- GPC5 (glypican 5)
- ENAH (ENAH actin regulator)
- EIF4G3 (eukaryotic translation initiation factor 4 gamma 3)
- TMSB10 (thymosin beta 10)
- KPNB1 (karyopherin subunit beta 1)
- KDM3A (lysine demethylase 3A)
- DDX5 (DEAD-box helicase 5)
- TET1 (tet methylcytosine dioxygenase 1)
- FNDC3A (fibronectin type III domain containing 3A)
- AKT3 (AKT serine/threonine kinase 3)
- NCOA7 (nuclear receptor coactivator 7)
- UNC5C (unc-5 netrin receptor C)
- NPR2 (natriuretic peptide receptor 2)
- COL3A1 (collagen type III alpha 1 chain)
- ACTN4 (actinin alpha 4)
- RPL38 (ribosomal protein L38)
- TAS2R14 (taste 2 receptor member 14)
- TPM4 (tropomyosin 4)
- CNTN4 (contactin 4)
- TULP4 (TUB like protein 4)
- IRF2BP2 (interferon regulatory factor 2 binding protein 2)
- AHR (aryl hydrocarbon receptor)
- EHMT1 (euchromatic histone lysine methyltransferase 1)
- HOMER1 (homer scaffold protein 1)
- PCDH11Y (protocadherin 11 Y-linked)
- AEBP2 (AE binding protein 2)
- TRA2A (transformer 2 alpha homolog)
- SMYD3 (SET and MYND domain containing 3)
- HERPUD1 (homocysteine inducible ER protein with ubiquitin like domain 1)
- GLI2 (GLI family zinc finger 2)
- PBX1 (PBX homeobox 1)
- RAP1B (RAP1B, member of RAS oncogene family)
- P4HB (prolyl 4-hydroxylase subunit beta)
- TBC1D16 (TBC1 domain family member 16)
- ARF1 (ARF GTPase 1)
- GULP1 (GULP PTB domain containing engulfment adaptor 1)
- RGS5 (regulator of G protein signaling 5)
- LMNA (lamin A/C)
- MYO1E (myosin IE)
- HSPH1 (heat shock protein family H (Hsp110) member 1)
- PRRC2C (proline rich coiled-coil 2C)
- TFRC (transferrin receptor)
- GNAS (GNAS complex locus)
- ZNF609 (zinc finger protein 609)
- RAD21 (RAD21 cohesin complex component)
- SP100 (SP100 nuclear body protein)
- SQSTM1 (sequestosome 1)
- MAML2 (mastermind like transcriptional coactivator 2)
- DHRSX (dehydrogenase/reductase X-linked)
- SNX14 (sorting nexin 14)
- MYO9A (myosin IXA)
- PARD3 (par-3 family cell polarity regulator)

Gene set: Pasireotide (acetate)_CHP-212
Pasireotide (acetate) perturbation in CHP-212 cell line (Tahoe Therapeutics)
